Set: LJP005 HCC515 24H-PD-184352-10
Species: Homo sapiens
Database: Enrichr library LINCS L1000 Chem Pert
Set type: genes differentially expressed after treatment with a drug or compound
Resource: https://clue.io/

Up-regulated or higher (76):
UBA7, KRT7, GSN, CRIP1, PIK3R3, MXRA5, CAPN1, CCNG2, NEBL, MVP, FDFT1, DSTN, PSAP, AGT, C3, DSP, SQLE, C1RL, GPNMB, NFE2L1, IDH1, OPTN, F13A1, VPS13C, NEAT1,
CAT, CDH1, C1S, AKR1C2, TCTA, SCD, TACSTD2, CFB, TGFBI, MS4A6A, VAT1, PRSS23, KLHL24, SPON2, HMOX1, SLPI, MYL9, DAB2, VAV3, WFDC2, PERP, DEFB1, S100A10, SELENOP, TRIM29,
VDAC1, AKR1C1, UCP2, RAB9A, HMGCS1, EPHX1, SC5D, SCNN1A, TP53I3, DHCR24, SELENBP1, BCL3, XBP1, SEL1L3, GPX2, MUC1, CEBPD, SCARB1, CD99, NUPR1, MSMO1, CTSB, GRN, FOLR1, PALLD,
HSPB1

Down-regulated or lower (102):
EZH2, CDK1, PDE4B, TOP2A, TLR4, CENPU, GINS2, CDC25A, RRM2, FOSL1, SLC43A3, CDC6, DUSP4, STK17A, MCM7, NIBAN1, LGALS1, HMGB2, MAD2L1, PMAIP1, SLCO4A1, CXCL14, CLEC2B, ZWINT, ABL1,
FANCI, DLGAP5, TMPO, PNMA2, EPHA2, MCM6, YKT6, MT1E, POSTN, PHLDA1, CCND2, BIRC5, SAP30, ALDH1A3, RFC5, PCLAF, SH2B3, AURKA, CDT1, FABP7, MCM2, MAPK13, ASPM, DKK1, ETV5,
HLA-DQA1, CEACAM6, NETO2, MCM5, BARD1, HELLS, HOPX, USP1, BUB1, UBR7, PRPF4, UCHL5, KIF11, DTL, SUV39H1, VIM, GINS1, FEN1, POLE2, IER3, NT5E, ITM2A, APOBEC3B, CXCL1, MYC,
CCND1, HBEGF, BUB1B, EIF4A1, KIF20A, IGF2BP3, PCNA, ADORA2B, DUSP6, AK4, NFATC3, CEP55, SPRY2, ASF1B, KIF14, ETV1, RAD51AP1, IL1R2, MCM10, MSH2, H4C3, PSPH, IL6, DBF4, CENPN,
TYMS, PSRC1
